Organism: Homo sapiens
Source: CM4AI KOLF21J CRISPRi Gene Perturbation Atlas, Harmonizome

Up-regulated genes (363):
MRPL46, MTUS2, RTL10, CFAP57, SPRTN, TJAP1, PLGLB1, LAMB2, EMP3, HINFP, SYTL2, DNAJB2, CEP72, APOBEC3C, PPM1M, ZNF234, BICDL2, PODXL2, AP3B1, TMEM59L, CCNE2, ZMAT1, C20orf203, SLC29A4, FAM47E,
ZNF709, GARIN5A, FEZ1, CCK, TYW2, IKZF2, AIFM2, IL17RB, GUCY1B1, CRYBA1, PMS2, EEF1AKMT3, CLDN12, ZNF263, ZC3H12C, CCDC157, APOBEC3B, SPMIP4, SLC35E2B, PANK3, ZFHX3, SNX21, EEF2, CHRM5, ALKAL2,
PDZD7, TAF1A, BTLA, NMT2, CIPC, SPRYD7, CCNJ, RNF144B, TTC32, HTR1A, FAM9C, MOCS2, HAUS5, NFATC4, NR1D1, CCDC141, REPS2, ADH1B, DTD2, IFNGR1, PLOD3, GORASP1, EXD3, CDYL2, DISP2,
SH3BP5L, WDR90, GFRA2, CYTH2, C5AR1, EMG1, NDUFS7, MECR, NPAS2, NDST2, EFNB2, CLPSL2, MRM1, SLC25A28, PPP1R15A, ENG, METTL1, TAMM41, PCDHGA8, CYB5R1, TSLIG1, TGFA, SLC61A1, AGBL2, PLA2G3,
CALHM1, VWCE, RPS6KB2, SLC66A1, BTN3A3, SUSD6, TNFRSF10A, DKKL1, ACACB, ZNF844, HELZ2, GNG11, ZNF510, DPYSL4, TMSB15A, RAB26, H2AC7, PKLR, MEF2B, PRKCG, SMG8, PTGER1, F11, KCTD12, ZC2HC1C,
CCDC172, GDF3, FADS6, CFAP91, NRIP3, ADGRG6, SPSB3, FBRS, TRHDE, FOXD1, SLC5A4, PIK3IP1, RANBP9, GNAS, PLBD1, CKAP2L, SH2D3A, PSMB7, ZNF615, ABCD1, SLC12A9, TPH1, C6orf120, TRMO, CELSR3,
ART5, OCRL, SYNGR1, B4GAT1, USP40, MGST2, MORN3, ZC3H11A, ATP10D, DHX16, KLF15, OR1L6, KPNA7, DRP2, CNFN, OLFM3, THEM4, GNPTG, SIGLEC14, PNPLA8, PID1, IFT46, ZGPAT, BEAN1, CNP,
KIF21B, ZDHHC8, NFATC2, ZP3, MAX, ZNF43, EIF1, NOXO1, TMEM145, ASNSD1, CCDC68, SYNE1, TAFA4, MAMSTR, WDR37, PLPP7, GAS2L3, SPIRE2, UBXN11, RAB35, EHD3, PIK3C2B, CTU2, PIGA, DNAAF8,
ATPAF2, FREM1, A4GALT, ADM, EGLN2, KLK10, SERPINB1, DAGLB, ZNF44, TAB3, FMNL3, GDAP2, IRF1, FBXO33, ZNF226, SPTSSA, MAPK3, GJB3, DDIT3, AIM2, DGKG, SLC43A3, FAM171A2, ABHD10, MAN1A1,
ZNF177, TRPA1, ZNF222, SPRYD3, ACTR5, DDX47, ANO1, CFAP77, ZBED8, GOLGA6L9, NAGK, OCLN, CRIP3, DENND4C, EPHA3, MMP9, LCAT, PIAS4, KLHDC8B, DUSP13B, THOC7, GLIPR1L2, BACE1, ZNF805, MTHFSD,
SEMG1, ZNF213, PPARA, CHRNE, DNAH9, MROH7, SLC9A1, SGIP1, HYLS1, TIFA, OGFRL1, ABLIM2, REXO5, SBNO1, PTP4A3, DACT1, PHYHD1, LIPE, MEIS3, PCDH17, SLC44A5, ZNF763, SLC35E4, FAM117A, CAND2,
STXBP2, MALL, CNTNAP5, CTSK, PLEKHB1, KCNJ14, ZNF610, TANC2, NEK4, ACKR4, PABIR3, RBM39, CNKSR3, FAM8A1, CSNK1E, MEX3C, XKR9, ING4, RNF112, EOLA2, IQSEC3, PRKG2, ACMSD, AMY2B, CATSPER2,
GPR139, ANGPT2, RABEP2, PATL2, RNASE1, DHRS4, KANSL3, C1QL1, PVALB, SLC9A5, MSTO1, KIF27, SLC22A3, RASEF, RBM23, PORCN, CLHC1, NPIPA5, MAT1A, GGT1, SNAPC4, TOR1A, C5, SMARCA2, CDC45,
ZNF480, GAL3ST1, ELN, QTGAL, TMEM117, RIN2, MARCHF11, INO80B, MPZ, ZNF776, HBP1, ZNF432, ENPP2, GRK2, MICALL1, USP2, DEPDC5, EIF3K, FBN1, L3MBTL2, CLIP3, HYKK, GPR39, FBXO31, NDUFA9,
TMSB15C, ITGB1, TRIL, LPXN, P4HTM, FSIP1, LRFN4, KIF24, CCNB3, RRP12, PKNOX2, UBIAD1, ST3GAL1

Silenced gene: RPL10
